CPC006 A549 24H-BRD-K94325918-10.0
Homo sapiens, Enrichr library LINCS L1000 Chem Pert

Set type: genes differentially expressed after treatment with a drug or compound
Resource: https://clue.io/

Up-regulated or higher (68):
ADCY2 ADH5 AHR ARID5A ASB4 ASRGL1 BHLHE40 C2CD5 C5 CA4 CASP1 CCDC22 CCL18 CCL25 CDC40 CDH3 CDHR1 CEP76 CEP83 COL8A2 COQ8A CREB1 CREM CROCC CRTC1
CRX CYLD DAZAP2 DCAF10 DEFB1 DNAH9 DRD2 DYNC2LI1 EHD3 ELAVL1 EPRS1 ERAP1 FOXC2 FOXRED2 GABRA3 GREM2 GRID2 HDAC6 HSD17B11 LINC00588 MAIP1 NOP14-AS1 NPC1 NPFFR1 PACSIN3
POLE2 PPARG PPP1CC PRKAG2 RAP1GAP SKIC2 SLC27A3 SNCA SYK TATDN2 THAP11 TRAPPC3 TRIM13 UBQLN2 XPNPEP3 ZNF821 ZNF83 ZNF862

Down-regulated or lower (42):
- ADAMTS7 (ADAM metallopeptidase with thrombospondin type 1 motif 7)
- APMAP (adipocyte plasma membrane associated protein)
- APOA1 (apolipoprotein A1)
- APPBP2 (amyloid beta precursor protein binding protein 2)
- ATG3 (autophagy related 3)
- ATP5PF (ATP synthase peripheral stalk subunit F6)
- ATP6V1E1 (ATPase H+ transporting V1 subunit E1)
- ATRX (ATRX chromatin remodeler)
- B4GALT3 (beta-1,4-galactosyltransferase 3)
- BABAM2 (BRISC and BRCA1 A complex member 2)
- BAHD1 (bromo adjacent homology domain containing 1)
- BCAT1 (branched chain amino acid transaminase 1)
- BLNK (B cell linker)
- BLOC1S1 (biogenesis of lysosomal organelles complex 1 subunit 1)
- BMAL1 (basic helix-loop-helix ARNT like 1)
- CALU (calumenin)
- CDC14B (cell division cycle 14B)
- CDK16 (cyclin dependent kinase 16)
- CDKL3 (cyclin dependent kinase like 3)
- DCLRE1C (DNA cross-link repair 1C)
- DNASE1L1 (deoxyribonuclease 1 like 1)
- DNTTIP2 (deoxynucleotidyltransferase terminal interacting protein 2)
- ENPP1 (ectonucleotide pyrophosphatase/phosphodiesterase 1)
- GZMK (granzyme K)
- HEATR1 (HEAT repeat containing 1)
- HESX1 (HESX homeobox 1)
- HLA-DRA (major histocompatibility complex, class II, DR alpha)
- KCNJ12 (potassium inwardly rectifying channel subfamily J member 12)
- KCNK10 (potassium two pore domain channel subfamily K member 10)
- NR0B1 (nuclear receptor subfamily 0 group B member 1)
- NR0B2 (nuclear receptor subfamily 0 group B member 2)
- OGDH (oxoglutarate dehydrogenase)
- PLA2G15 (phospholipase A2 group XV)
- PTPRF (protein tyrosine phosphatase receptor type F)
- RPAP1 (RNA polymerase II associated protein 1)
- RREB1 (ras responsive element binding protein 1)
- ST6GALNAC2 (ST6 N-acetylgalactosaminide alpha-2,6-sialyltransferase 2)
- TDRD3 (tudor domain containing 3)
- TFDP1 (transcription factor Dp-1)
- TMEM230 (transmembrane protein 230)
- WASF3 (WASP family member 3)
- ZDHHC6 (zDHHC palmitoyltransferase 6)
